Organism: Homo sapiens
Source: Enrichr library RNAseq Automatic GEO Signatures Human
Set type: genes differentially expressed between conditions of a GEO RNA-seq study

Up-regulated or higher (250):
AXIN2, UPF1, GPR132, CMIP, RNF103-CHMP3, DUSP8, BCKDHA, FTH1, PDXK, RAB33A, DNAJB6, NUDT16L2P, RNASEK-C17orf49, SPOCK2, LY86, RCC2, CCR7, NFATC1, ATP2A1, NUP210, ZMIZ1, JUND, CCNY, CRY2, PALM2AKAP2,
TACC3, CD6, MT2A, WNT7A, HYOU1, RARA, CD74, ARMH1, SKI, IFFO2, PI4K2A, EPGN, BRD1, RAB35, STAT5A, P2RY8, JAK3, CCDC12, CDR2, NRCAM, C17orf107, ITPKB, ADCY7, CDKN1A, LRRC4,
IL2RB, FOSL2, VPS37B, JAKMIP1, CD81, RP5-1187M17.10, ANK1, RELB, FURIN, SHF, CD8B, FZR1, GNRHR2P1, SEC16A, GABARAPL1, KHNYN, NINJ1, PIM3, TSHZ1, PACS1, CHMP1A, IL27RA, CACHD1, RP11-432B6.3, PGRMC2,
PPP1R9B, HPGD, LMNA, ARID5A, SEPTIN11, BCOR, NKX3-1, CXCL16, RAP2B, CSNK1D, NLRP14, EHD4, AL513122.2, FBXO34, SRCAP, FBXO31, ZBED3, MNT, TAMALIN, HS6ST1, PTCH1, MAN2B1, AC007192.4, SLC1A4, ZNF784,
PMEPA1, MGAT4B, CEBPB, CPNE7, HLA-DRA, SACK1F, PAGR1, HEG1, TNFRSF4, RP11-382A20.3, TNFSF12-TNFSF13, RELT, MATK, NELL2, TRAF3, FLNB, CD8A, MEPCE, DLL1, MTHFD1L, PLEKHB2, COL18A1, MXRA8, PLAUR, MAZ,
ARHGDIA, RGS1, FZD1, SMAD7, CYB5R3, FOXK1, MOB3A, BCL9L, LMNB1, IL4R, ELL, SDK1, EFHC2, RXRA, FAM156B, TGFBR2, ANXA5, NPAS2, TMEM127, RP11-552F3.12, HIPK2, IP6K1, TGIF2, LENG9, BLVRA,
TET3, FCGBP, SLC7A1, SERPINE2, SLC7A5, BHLHE40, PLEC, CCR4, RAI2, GPAT3, DNAJC5, RAB4B-EGLN2, PXN, MAFF, CORO7, EPHA4, CNN2, NCR3LG1, CD5, RAPGEF1, VIM, RBM15B, IL4I1, LSR, FLNA,
STAP1, TNRC18, PRRC2B, KLRC4-KLRK1, HMGB3, SLC40A1, ADAM23, ARRDC2, NUMA1, SYNGAP1, CARD6, TTC16, RUNX3, PER1, ORM2, ZBED1, PFKFB3, VDAC1, SLC5A6, CR1, CDIP1, PEDS1, ST6GALNAC1, HVCN1, RHOG,
NBL1, PRPF6, PROSER2, TOLLIP, CRTC3, KIF21B, TRH, C1orf198, ORAI2, NUCB1, KLF13, DYRK1B, KDM8, HSPG2, MMP9, BTBD6, KLRK1, NOTCH1, NCR3, ERF, KLF4, EPOR, LAYN, TMEM259, RELA,
GEM, MAPKAPK2, ZFP36, MICAL1, CAD, WDR74, PRKAR1B, TBC1D3D, MYH9, SRRM2, TSPAN18, HMGA1, TLE1, SEC14L1, KDM6B, CSRNP1, DACT1, ITGA1, NDE1, FHL1, EFHD2, ZBTB4, TGFB1, SPATA20, SBNO2

Down-regulated or lower (250):
AC008132.13 AC083899.3 ADGRA3 ADORA2A ADTRP AGO3 AKAP10 AKTIP ALKBH8 AMACR ANKRD36BP2 ANKRD49 AP000295.9 AP000304.12 AP000350.10 ARHGAP12 ARL17B ARL5B ARMC1 ARRDC3 ARRDC4 ATP10D AZI2 BAG4 BBIP1
BCL7A BICD1 BRIX1 BTN2A2 CAPRIN2 CASP8AP2 CCDC126 CCDC138 CCDC144A CCDC18 CCDC88A CD274 CDC37L1 CEP295 CEP350 CEP76 CEP97 CEPT1 CLCN5 CLDND1 CLEC2B CNTRL COPS2 CROT CTC-459F4.6
CTD-2192J16.17 CTD-2192J16.20 CTD-2245F17.3 CTLA4 DAPK1 DCPH1 DDHD2 DHFRP1 DNAJB4 DNAJC13 DNAJC27 DNTT DPP4 DTWD1 EEA1 ELAC1 EML5 ENPP4 FAM8A1 FERP1 FHIP1A FKBP7 FOXN2 FPGT GBP3
GCA GIMAP4 GIN1 GLMN GLRX GOLGA4 GOLGA5 GPAM GTF2IRD2 GTF2IRD2B GVINP1 HCG4P3 HDDC3 HEATR5A HECTD2 HERC4 HEY1 HIBCH HKDC1 HMGB2 HOOK1 IBTK IFI16 IFIT1 IFIT2
IFIT5 IFT20 IFT80 IGHVII-30-43 INPP4B INPP5F INTS8 IPO8 KANSL1L KBTBD11-OT1 KHDC4 KRCC1 LAMA2 LAX1 LIMA1 LRRN3 LUC7L3 MAN2A1 MBNL2 METTL18 METTL3 MMRN1 MSMO1 MTFMT MTNAP1
MYLIP NAP1L2 NEK7 NEMP1 NHLRC2 NPIPB3 ODC1 ORC4 OSGEPL1 PAFAH2 PARP4 PAXBP1 PHF6 PIBF1 PLCG2 PLEKHA8P1 PLK2 POC1B-GALNT4 POLK POT1 PREPL PRKG2 PRMT3 PRR5L PTTG1
PYHIN1 RAB11FIP1P1 RAB3GAP2 RASGRF2 RBM4B RESF1 RFC3 RIC8B RNF14 ROCK2 RP11-187C18.3 RP11-20I23.3 RP11-574F21.3 RP11-729L2.2 RP4-635E18.9 RUFY2 SAMD9L SAMTOR SCRN1 SECISBP2 SETDB2 SFR1 SGCB SHLD3 SLAMF1
SLC14A1 SLC35A3 SLF2 SNAPC1 SNCA SPEF2 STON1 STXBP3 SUPT20H SUZ12P1 SYTL3 TAOK1 TAS2R4 TASOR TBPL1 TEX9 TGFBR1 THAP1 THAP5 THEMIS TIFA TMCC1 TMEM168 TMEM182 TMTC3
TMX3 TNFRSF10D TRAV13-1 TRIB1 TRIP11 TRPS1 TTI2 TXNIP UGCG ULK2 UPF2 VPS26A VPS50 VSTM5 ZBED5 ZBTB26 ZFC3H1 ZFP14 ZMYM6 ZNF14 ZNF143 ZNF181 ZNF182 ZNF254 ZNF273
ZNF280D ZNF302 ZNF354B ZNF382 ZNF43 ZNF432 ZNF461 ZNF468 ZNF493 ZNF501 ZNF518A ZNF525 ZNF567 ZNF594 ZNF625-ZNF20 ZNF638 ZNF665 ZNF680 ZNF718 ZNF737 ZNF799 ZNF844 ZNF845 ZNF91 ZZZ3

Gene list: Cd5 Functionally Heterogeneous Populations GSE148662 1
Study: GSE148662
